Screen: Cell-essential genes in JHU-029
Species: Homo sapiens
Database: BioGRID ORCS
Description: Genes with a Scaled Bayesian Factor (BF) greater than 0 were identified as fitness genes (hits) for this cell line in this CRISPR screen. The modified BAGEL analysis computed gene-level BFs by the sgRNAs by averaging them instead of summing them. A 5% FDR threshold was used.
Cells: JHU-029 (Head and Neck Squamous Cell Carcinoma Cell Line)
Setup: Timecourse, 14 Days
Phenotype: cell proliferation
Library: Human CRISPR Library v.1.1 (CRISPRn, knockout, Cas9)
Format: Pool, negative selection
Genes scored: 17995
Analysis: BAGEL
Hit criterion: Score.1 (Bayes Factor) > 0.0
Study: Behan FM (2019), PMID 30971826

Hits (1783):
EEF1A1, RPS18, CCT8, MCM3AP, MFAP1, UBTF, RPL13, GINS4, NOP16, BRF2, PRAMEF6, CDK9, RBMX, RPL12, RPL10A, EIF1AX, ALDOA, SRSF2, UFC1, RPS19, PPAN, WDR77, GAPDH, AURKB, SF1,
SEC13, SBDS, SARS1, RUVBL2, RSL24D1, RRM1, RPS8, RPS29, RPS28, RPS27A, RPS23, RPS20, RPS16, RPS15, RPS12, RPL38, RPL37A, RPL32, RPL31, RPL3, RPL21, RPL19, RPL18A, RPL15, RPL11,
RGPD6, RBBP4, RAD51, PSMD6, PSMB4, PSMA3, PRPF38A, PRPF19, PRMT1, PRELID1, POLR3B, POLR2K, POLR2C, POLR2B, POLD1, PCNA, PCBP2, PAK1IP1, ORC6, NUTF2, NUBP1, NSF, SNU13, NARS1, CIAO3,
NAA50, MDN1, MAT2A, MAGOH, MAD2L1, LSM3, LCE1E, KIF23, ISCU, IMP3, IARS1, H2BC7, H2BC3, GTPBP4, GTF2B, GPN1, FAM86B1, ESPL1, ERVW-1, ERH, DDX47, DDB1, DBR1, DARS1, DAD1,
CTCF, CSE1L, INTS11, CDK1, CDC27, BIRC5, BCL2L2-PABPN1, BANF1, ATP6V1C1, ATP6V1B2, ATP6V0D1, ARL2, ARIH1, ALG1L1P, AARS1, VCP, USP17L5, UPF2, UBL5, UBE2I, UBA52, POLR1F, TUBB, TUBA1B, TOP2A,
THOC2, SRP19, SPC24, SNRPG, SNRPF, SNRPE, SNRPD3, SNRPA1, SMU1, SGO1, SF3B5, SF3B3, ACTR10, GINS2, FARSB, MED11, LSM2, LYRM4, POLR1B, PRPF31, PHB1, WDR18, LONP1, LSM5, MIS12,
SRSF3, COPS6, NPIPA5, RPL36, PLK1, RRN3, POLR2F, DDOST, TUBG1, RPS21, TOP3A, RPA1, EIF4E, SRSF7, RPS11, SRP54, WDR33, PPWD1, SMC5, RPS3, MED6, KIF11, RPA3, PSMB6, RPL7,
XAB2, VPS25, RFC5, EIF6, MED31, PSMB3, SNRPD1, QARS1, UTP6, POLR2A, COPS5, RAN, RPL26, NUP133, DYNLRB1, MAK16, SNRNP25, PHB2, RAD51C, CPSF3, RPL17, NCBP2, RPL23, DTL, RPL5,
BUB3, GSPT1, RACK1, NOP58, EEF2, LAS1L, RPS15A, PFDN6, RPL36A, GTF3A, SS18L2, TUBGCP4, HSPE1, H2BC15, RPS13, XRCC6, SACM1L, RBX1, CPSF2, YARS1, U2AF1, TONSL, NSL1, TRMT112, PSMD11,
RHOQ, VPS28, SMC1A, ERCC3, MCM7, DKC1, TBC1D3F, H2AC14, RPAP1, POLR3A, WDR75, VRK1, PPIA, POLR2D, ATP6V0C, CNOT3, CENPM, ANAPC1, NEDD8, CDC20, RPSA, RPS4X, TUBB4B, SOD1, PRPF8,
CTDP1, SPC25, TUBGCP3, GPN2, PGAM4, TRNT1, GINS1, PMF1, CCT3, RPP21, PSMA1, RPS14, SSU72, CKAP5, AQR, CDC45, KANSL2, THOC7, SEH1L, INTS9, SNRPB2, CRNKL1, POLR2L, FNTB, SMG6,
HSPA8, SNUPN, TOPBP1, RPL34, GRB2, RCC1, HSPA9, EIF3C, RPL27, RRP1, SPCS3, SEC61G, UXT, TRAPPC3, MCM2, RPL27A, RBM14, DHDDS, RSL1D1, HNRNPL, PUF60, TXNL4B, TARS1, PSMA6, MED14,
CINP, PSMA5, ABCE1, USP39, EIF3I, ATR, WEE1, VARS1, COPS4, CDC7, NUP88, PSMA2, PKMYT1, EIF1, NSMCE3, ATP6V1E1, MED20, CARS1, RPS7, TSR2, ACTR1A, PPP4C, TRAPPC11, TICRR, SPDL1,
DDX54, EFL1, CLP1, LTO1, NUF2, TSLIG1, UFD1, MTREX, UTP4, NAPA, ADAR, COPB2, SART3, NIFK, DYNC1I2, WDR70, NCAPD2, CCNK, PRMT5, ARMC7, PTPN11, CAPZB, INTS2, POLR2G, LSM7,
CENPA, ALG1, TRIAP1, FIP1L1, EIF2B2, PAM16, EIF4A3, CHMP2A, SUPT16H, SEC61A1, CHAF1B, DDX56, ATXN10, NCBP1, EXOSC2, CENPK, PSMA4, NRBP1, SNRNP200, COPS2, ELAC2, RPLP2, UTP15, THOC1, NOB1,
TINF2, PHF5A, IGBP1, CPSF1, PMPCB, SLU7, CDC5L, EIF2B5, NUDT21, PSMA7, RPP14, PSMB7, MMS19, UBA5, LSM11, INTS4, MYC, KPNB1, PRC1, MED21, CDT1, SNRNP27, PRIM1, SMC6, COPS8,
TIMM10, PSMC3, RPL30, ATP6V1F, RPLP1, POLR1H, EIF3D, CDC16, INTS13, RPLP0, RPAP2, SF3B6, GNL3, SRBD1, ANAPC10, EFR3A, PPP1R8, AHCTF1, NSA2, RRP7A, SKIC8, RPL18, RRS1, SMC2, DONSON,
ANKLE2, HNRNPK, RARS1, SF3A3, ANAPC4, NAT10, COPZ1, HYPK, ARF4, ACTR2, FCF1, TIMM9, MAD2L2, RAMAC, ACTR6, KARS1, HAUS1, PDCD11, RPL7L1, COPB1, PELO, CHCHD4, EIF3A, LSM4, CDC23,
SUPT6H, EXOSC7, RPF2, NAA38, NOP2, TTC27, TMED10, RPL23A, POLR2H, SMC4, WDR12, ALG2, ORC4, RTF2, RHEB, PRPF38B, GTF2A2, SRCAP, SUPT5H, PLK4, PSMB5, PPIL4, TUT1, GOLGA6A, SMC3,
RANGAP1, FBXO5, RPF1, SF3B4, PPA1, COPA, PCID2, PFDN5, SDE2, MCM5, TRAPPC8, TRMT5, ATP6V1A, THOC3, WDR43, EGFR, EIF5A, RPL22, LCE2B, MARS1, KRTAP5-10, SNW1, RBM25, TRAPPC1, PCBP1,
EFTUD2, RPL6, DDX20, GGPS1, GEMIN5, NOL9, PPIL2, DHX8, TSG101, CDC123, MIX23, TTC1, EIF3F, PES1, ALG11, MTOR, CIAO2B, NOP56, PWP1, NSMCE2, NIP7, DHX9, POLR2E, VCY, GNL3L,
NUP50, MED4, KANSL3, LARS1, METTL16, ECD, NOL12, DHX15, ZMAT2, POP5, DDX21, RACGAP1, NAA15, CHEK1, CMPK1, MTBP, SNF8, EIF2B4, HEATR1, BCL2L1, ATP6V1H, RPL28, RRP9, TBCD, TOP1,
DUT, RINT1, GRWD1, PAFAH1B1, CDC37, TAF6, SETD1A, ABCB7, CCNA2, POLR3K, CENPC, HJURP, SUPT4H1, TBCB, CRCP, KIN, NOPCHAP1, EPRS1, GEMIN6, DMAP1, DCTN2, RNGTT, SNRPD2, BCCIP, UBE2N,
LRR1, XRCC5, NSMCE1, EIF2B3, CPSF6, PPP1R7, POLR3C, KCMF1, BYSL, NRDE2, ABT1, PDCD7, AP2M1, WDHD1, POP1, LCE2A, SRSF11, SAE1, GPX4, PFDN2, PPP1R12A, SAMM50, ILF3, SSRP1, CENPW,
THOC5, ACTL6A, DDX41, DHFR, RRP12, GMPPB, U2AF2, DTYMK, KAT8, PRELID3B, PPP1R11, HAUS4, AFG2B, PFDN1, RPL14, RPS5, EIF3CL, UFL1, UPF1, TP53RK, EXOSC8, PWP2, CCT2, TUBGCP2, NUS1,
RPP38, CIAO1, DDX59, TCP1, GEMIN7, DR1, PSMC1, HCFC1, COPE, NOL10, TANGO6, HSCB, EXOSC9, BRF1, RIOK1, CDCA5, WDR82, ZPR1, DDX49, MCM6, PSMC6, ATRIP, RFT1, POLE, GTF3C1,
STX18, PPP1R10, HAUS5, ELP3, TAF1B, UBA3, XRN1, POLR3H, USP7, FARSA, LUC7L3, RIOK2, UTP25, UBE2M, POM121C, RNF113A, EXOSC4, CHMP7, CEBPZ, DDX18, CHMP4B, NCAPG, RPL8, ETF1, NRF1,
POLR1C, TXNL4A, ELOB, RPS9, PPP1CB, DDX10, SPOUT1, RUVBL1, RFC3, WDR7, YJU2, H2BC9, METAP1, CTU2, SNRNP70, PPP2R1A, RFC4, PGAM1, PHAX, MMS22L, SIN3A, MAX, LGALS9C, WNK1, TARDBP,
PSMG4, GTF2E1, OGT, WDR3, NELFCD, AP2S1, URB1, PSMB2, GBF1, THAP1, NHP2, MFN2, CENPN, TYMS, ERCC2, EIF3B, TSR1, RBM17, NUP160, SNRPB, ALG14, DNM2, GUK1, CLASRP, HMGCR,
UBA1, SNAPC3, MED27, MED30, NAPG, UTP23, POLA2, GPKOW, YRDC, TIMM13, RCL1, NELFA, DDX11, RRM2, MED28, SCFD1, CHMP6, MASTL, UBE2L3, SRP68, DDX52, TUBA1C, HINFP, HAUS3, USPL1,
RPA2, RRP15, PABPC1, YBX1, CCT5, AFG3L2, TOMM22, CLNS1A, DHX37, URI1, PSMC2, ACTB, RAE1, MCL1, MPHOSPH10, WARS1, BMS1, TNPO3, GTF2H2C, ATP6V1G1, SRSF1, RMP64, EMC7, SLC35B1, RPL13A,
RABGGTA, NPLOC4, POLR2I, MCM3, BCAS2, H3C14, EIF2S3, PSMD12, RPL4, IPO13, PRPF40A, CTR9, ELP1, GABPB1, YKT6, CFAP298, RPL29, ANAPC5, AAMP, CCNH, SF3A2, FNTA, LETM1, GPS1, NVL,
LIMS4, TIPARP, EIF1AD, H2BC21, TERF1, PSMD2, SEM1, POP4, PRPF18, VIRMA, CTU1, SNAPC1, GABPA, PCYT1A, NAE1, 729574, TFDP1, DYNC1H1, RNMT, PREB, NEDD1, TFRC, GARS1, ATP6V1D, PMF1-BGLAP,
CDK11A, SAP18, CCNC, DNAJA3, DNMT1, NUBP2, GEMIN8, ABCF1, NDC1, RGPD2, OIP5, MYH9, SMNDC1, TIMELESS, RPL35, TUBGCP6, RBBP6, WBP11, NDOR1, TFIP11, SPRTN, CHAF1A, BUB1, GEMIN4, GEMIN2,
SF3A1, C19orf53, SDAD1, SRSF10, VCX2, RPP30, SYMPK, DCTN3, PSMD14, PPP2R2A, SPCS2, PSMG3, MCM4, ZRSR2, GOLGA8M, TOMM40, ACLY, RFC2, GAK, ARGLU1, VMA21, CTNNBL1, EEF1B2, UTP11, PSMD4,
TUBGCP5, MED18, CSTF3, H3C13, EIF2S2, ZNF207, PKM, UTP20, WDR36, INTS3, PGGT1B, NUP107, STRAP, GRPEL1, CWC22, PSMD3, RPS24, ELOC, ORC5, SKA1, RPS19BP1, ELP5, METTL14, USP37, RPL10,
RAD21, NLE1, H2BC4, EIF5, BOP1, ATP6V0B, FDX2, TRAPPC2, RPL35A, SHQ1, CEPT1, TXNRD1, RNF20, TAF1D, TAF10, SUPV3L1, NAA20, SSB, OSGEP, TBCA, CHD4, NOC4L, NUMA1, CEP192, XRN2,
RBBP5, GPN3, RPAP3, EXOSC3, HNRNPH1, MCRS1, LTV1, CDC42, POLR3F, NOLC1, TRAPPC5, ZNG1A, DDX51, TMA16, HAUS6, DSN1, PLGLB2, TEX10, POLD3, NUP205, NUDC, PLRG1, CCT7, SUDS3, AIRIM,
VHL, EIF2S1, ELP4, SRP9, POLE2, YAE1, NMD3, NOC2L, DNAJC9, GTF3C2, NACA, STAMBP, ATP1A1, INTS7, KRT6C, LCE1F, TELO2, RABGGTB, EXOSC6, DPH3, EIF4A1, MED10, LLPH, POLR1A, NDC80,
EDF1, RMP24, CHERP, PSMD13, LSM6, DGCR8, CDK7, MED9, USP8, NOTCH2NLA, PSMD1, DHX16, RPS2, NUP43, DCTN5, MAU2, AMD1, NOM1, BANP, DHFR2, RBM10, CCDC59, PQBP1, RPS6, KRTAP5-6,
HAUS7, POTEG, ISG20L2, THG1L, MED29, RPL37, GTF3C3, KRTAP5-11, TTI2, ZNF593, UTP18, HAUS2, MEPCE, WDR46, BRD4, RPN1, HSPA13, DSCR4, LCE1A, H2AC16, CDC6, MRPL34, WTAP, POTEM, MARCHF5,
HNRNPM, RPN2, NUP35, TTK, POLD2, EMC3, LGALS9, NOP10, TMEM183A, IARS2, MED12, NUCLEOLIN, ELP2, ATP2A2, HAUS8, BCLAF1, RNPC3, NGDN, BUD23, YEATS4, SMG5, LSG1, NOP53, GNL2, H3-4,
SMARCE1, ZCCHC9, ORC3, NSMCE4A, INTS8, PRR13, CENPE, MYBBP1A, ZNG1C, RTCB, GTF3C4, PNN, RHOC, POTEI, ATP6AP1, NPAT, PRPF6, RPTOR, VBP1, EXOC3, SF3B2, SYS1, ANAPC2, KDM8, NOL6,
RPL24, PDRG1, AKIRIN2, FSAF1, KRTAP9-4, PTTG1, AATF, HMGCLL1, RWDD4, PNKP, SLC39A7, GTF2F1, DUXA, MZT1, NCAPG2, SASS6, KIF4A, CDC73, CUL3, ARFRP1, KANSL1, NKAP, H2AC15, URB2, NCAPH2,
EIF4G1, POLR3E, NOL7, TLK2, ZWINT, U2SURP, PCF11, DCP2, DNAJC17, SLC25A38, EIF3E, WBP1, UBE2V1, UBA2, PAF1, NAA10, YWHAE, TXN, RPS10, TTI1, TNFAIP3, CCDC174, H2AC17, INO80, NUP214,
EWSR1, INTS10, MAPRE1, WDR5, RBBP8, ASCC3, SKA2, BARD1, GTF2IRD2B, CKAP2, INTS15, COXFA4, EXOSC5, ERI1, CRCT1, FAM25A, ILF2, MAGED4, NFYB, CHMP3, LIN52, TCOF1, UBB, XRCC3, FTSJ3,
FUBP1, MCTS1, PSMB1, TAF7, BRAT1, UBE2T, TSEN2, CAB39, SUGP1, TAF1C, NUDCD3, SRRT, RNF103-CHMP3, BUB1B, HBS1L, NUP155, WDR73, POLR1D, PRPF4, USP10, TBL1XR1, TPR, NDUFAB1, MED26, ESS2,
PRB1, DDX24, GGTLC2, RPP40, NDUFB3, ARCN1, PLA2G10, HBG1, CDK5RAP3, H2AC6, DHX33, MNAT1, SLC2A1, CIAPIN1, RAB6A, ALG13, DBF4, METTL15, RAB10, ZNF492, SLBP, SAP30BP, RPE, DHX38, RIC1,
SSX1, ELOF1, TRRAP, IFITM3, VPS18, TBCC, TOMM20, GTF3C5, SENP6, KRT81, TAF1A, CCNL1, PSMD10, YJU2B, ZNF407, SFPQ, DNTTIP2, POLA1, AFG2A, CCT4, PISD, TRAIP, VDAC2, TRAPPC13, FAM32A,
MCMBP, INCENP, PPP1CA, CACTIN, SON, MAP1LC3B, NBAS, TNPO1, CENPT, KIF18B, NCAPD3, CWF19L2, DDX23, MCM10, NELFB, PPP1R2, GOSR2, DDX5, PTPN23, RTTN, AKTIP, EEF1G, LIMS3, IMP4, FAM50A,
GTF2E2, FAM133B, TRAM1L1, RFC1, SYF2, CSNK1A1, LIN9, PSMD8, CLSPN, ADAP2, H3C15, PGK1, PIK3C3, NUP153, NOC3L, NASP, COX7B, OCM2, GTF2H4, CNOT1, TAF12, MIS18A, TRIP13, RBMXL1, CASTOR3P,
ENO1, RBM19, WDR25, RAD17, BIRC2, SKP1, TIPIN, MRPS30, UBAP1, STN1, NOP14, RHOA, SPRR1B, BUD31, ENY2, DSTN, ADAT3, RNF168, FKBP1A, GET3, INTS5, HEPN1, ESCO2, CDK6, SMARCB1,
MED17, VPS13D, NCF1, CHMP5, PTPA, MOCS3, CLTC, BNIP3, CCDC12, HMGB3, RPL7A, TRIM49D1, EIF4G2, PELP1, CRIPTO, ATP6AP2, HMGCS1, HSD17B12, SNRNP40, UBA6, RCN2, AURKA, MCPH1, VPS35, GTF2F2,
FXN, EIF5B, CCT6A, PSMC4, KRTAP5-1, YARS2, PAIP1, EIF5AL1, VPS16, CFAP20, DEXI, SART1, SRP72, PPP4R2, AK6, SNAPC5, UBE2NL, PTP4A1, SNRNP35, MRTO4, ODR4, PA2G4, ORC1, ACTG1, ALG10B,
NR2C2AP, RNF8, TIMM22, POM121, GGTLC1, CNOT7, DEFB104B, CAPRIN1, CBLL1, OPA1, MED24, FAM86C1P, PIK3CA, TAF1, KRTAP21-1, AP1S2, CDK2, FAM204A, USE1, CDC25B, SMS, DPAGT1, TAF5, NAF1, FRG1,
LAGE3, SRRM1, CDC26, CENPI, GPATCH1, TTF1, FRG2C, GINS3, SDHC, CXCL2, OSBP, POMP, XCL1, SVBP, AZGP1, MRPS21, OTOP1, NRBF2, ROPN1B, LCE2C, FAM120A2P, POLR1G, EIF3G, HARS1, SFSWAP,
CMC1, ELL2, INPP5K, IFNL2, ERVV-1, CSTF1, PAXBP1, ATP5MG, SPRR2G, SOFU1, RNASEK, ZNF85, ECT2, INTS14, KRR1, NUDT4, KRTAP4-11, CHMP1B, CHCHD3, THAP11, USP5, ACTR8, FAAP24, DDX1, SSX2,
CDK12, MTIF2, LCE2D, SAFB, MED7, CTDNEP1, RMI1, DHX36, BACC1, RFK, ING3, ABRAXAS1, PABPN1, UBE2C, SNAPIN, FERMT1, SPDYE1, ZBTB17, VCF2, TIMM29, XRCC2, CCND1, POLR1E, CYB5R4, POTEJ,
AIFM1, FCHO2, BTBD7, SLC9B1, H2BC11, CPAMD8, TTC19, PTMS, CTC1, CHTF8, DPY30, RBM22, MAFG, H2BC6, CD3D, RBM42, POP7, RBMX2, NUP93, SPAG5, H2BC12, EBNA1BP2, COG2, VTI1B, RRP36,
TRAPPC2L, XPO1, INO80B, HAPSTR1, WDR55, HSP90B1, EAF1, INS, CNOT9, SHLD2, NFYC, PFDN4, SNAPC4, SPATA31A3, WAPL, TRIM49, ALG5, NCAPH, TUBG2, MIS18BP1, TPRKB, DDX27, RAC1, PI4KA, NOP9,
BTF3, GOLGA7, MED19, ZNF98, URM1, PTDSS1, RBM8A, CDIPT, UFM1, ZNF285, NAA25, SRP14, BET1, KIF20A, UFSP2, SUGT1, ZCRB1, RTF1, CDCA8, PRAMEF5, ZNF830, ANAPC11, CCDC86, SCGB1C1, SBNO1,
VPS37A, FAHD2B, LEMD2, PTPN12, CD86, GTSE1, HYOU1, RPAIN, UBE2D3, TENT4B, RPL36AL, KRTAP4-4, BTAF1, KNL1, UPK3BL1, SMG1, ZNF730, RTEL1, MPHOSPH8, NPHP3, TIPRL, RNF40, MRE11, ITGB1, RSPH9,
ATP6V0E1, SUB1, COPS3, PRDM10, AKR1B15, RICTOR, SERBP1, NOL8, PPP4R3A, EHMT2, MRPL35, H2BC13, RTRAF, CKS2, LAMTOR3, ZNF705D, SNAPC2, GTF2H1, ZNF273, TAF2, BRAP, PRAC1, USP36, MND1, TBL3,
NELFE, RFPL4A, DDX46, MRGPRX3, SCARB2, KIF15, PICALM, GNB1L, SRFBP1, AZI2, PPRC1, DICER1, ARMC10, RBSN, KRT8, H3C1, NHERF4, KAT2A, STIL, TRA2B, EBPL, SYT15, ZNF335, GPATCH2, H2BC26,
SMG7, GOLT1B, HUWE1, ZNHIT6, HSPA5, KAT5, TBCE, BNIP1, ANAPC15, RAP1B, IGLON5, TADA2A, HNRNPF, SOD2, GOT2, VCX, MT1HL1, DMRTC2, WDR74, THAP12, CDC40, ZNF141, H2BC8, RAB5C, ZCCHC7,
DDX55, ZC3H8, YTHDC1, GPR61, KRTAP9-6, INTS1, RRAGA, SLF2, LDHA, GLRX3, RPRD2, NFATC2IP, IPPK, SFTA2, NGLY1, SUMO1, DTWD1, CTAGE9, TCERG1, DRD5, GTF2A1, STT3A, LSM10, SRPRB, PNISR,
NFE2L3, AMBRA1, GPR37L1, PNPT1, ASCC1, RASA4, HDAC3, HIBCH, COPG1, RANBP2, TTC4, FBL, NIT2, FEN1, NUFIP1, DNAJC8, CHTF18, CAMLG, KIFBP, TEDC1, SLC38A2, ATG9A, TACC3, RNPS1, PPIAL4G,
LARP1, MAD2L1BP, DEFB106B, ACIN1, MRPL10, JPT1, VPS33A, MRPL17, KIF18A, PRKRA, HNRNPC, EGR2, YLPM1, NFS1, GTF2IRD2, BCAP29, POLR3G, EXOSC10, NUP54, CUL1, MITD1, RALBP1, TFAM, PTTG2, TP63,
KRABD4, MYL12A, MRPS14, RNF114, RPL26L1, ALG6, ZNF236, POMZP3, LIN54, IPO11, FAM168A, INHBE, RPS25, CTAG1B, MOB4, NHLRC2, COG3, MRPS5, MRPS17, FAM91A1, PGS1, COX6A1, KRTAP19-6, REM1, UQCRQ,
CACYBP, AK3, SLC25A5, DEFB129, BMF, ISY1, PIN4, UQCRH, GPI, KRTAP12-4, METTL5, DCTN6, DEFB103B, PPP2R3C, GGNBP2, TRIM28, GGT1, ANKRD52, QRSL1, KCTD9, EP400, SCAF1, TPX2, ANKRD65, ALYREF,
MICB, ZC3H18, PPP2R3B, DEFB115, XAGE3, BRD7, EIF1AY, NUTM2F, SLX4, ARPC2, H2AZ1, KRTAP5-5, FANCI, EXOC2, MUCL1, DDX6, NDUFB9, IMMT, METTL3, ENHO, LAIR1, MBTPS1, CHD1, BRI3, DROSHA,
SLC33A1, MANBAL, ATP5MGL, SKAP2, UTP14A, SNRPC, VPS54, IFNL3
